Organism: Homo sapiens
Source: Enrichr library LINCS L1000 Chem Pert Consensus Sigs
Set type: genes differentially expressed after treatment with a drug or compound
Resource: https://maayanlab.cloud/sigcom-lincs/#/Download

Up-regulated or higher (246):
ABCA5, ACTA2, ADIPOQ, AEBP1, AGTR1, AK4, ANGPT1, ANGPT2, ANGPTL2, APOA2, APOB, APOD, APOLD1, APPL2, ARG1, ARG2, ARMCX1, ARNT2, ASAH1, ASAP1, ASPM, ATF1, ATMIN, ATP1A1, ATP6V1D,
ATP8B1, ATXN7, AUTS2, BEX1, BEX3, BEX4, BPI, C5, CA12, CA2, CAMP, CD59, CDH1, CDK8, CEACAM8, CEMIP, CENPU, CEP350, CHAC1, CHEK1, CHI3L1, CHPT1, CHRDL1, CHST2, CLEC7A,
CLGN, CNIH1, COCH, CORO2B, CP, CRCT1, CRISP3, CSRP2, CXADR, CXCL12, CXCL14, CYCS, DCT, DEFA4, DEK, DEPP1, DKK1, DLC1, DLD, DNAJB1, DNMT1, DSP, DYRK3, EFNB2, EIF1AX,
ELOVL5, ENPP1, EPHA3, ETF1, EXOC5, FABP4, FABP5, FBXW12, FCGBP, FEZ1, FGA, FGB, FGG, FOXN3, G0S2, G3BP1, GAL, GAP43, GCH1, GEM, GGH, GJA1, GNAS, GPC3, GPM6B,
GPR143, GRB7, GSTA1, HAUS2, HILPDA, HLA-DQA1, HMGB2, HMMR, HNRNPAB, HP, HSD17B2, INHBB, INSIG1, IRS2, ITGAM, ITGBL1, IVNS1ABP, KHDRBS3, KRAS, KRT15, KRT19, KRT23, KRT5, LAMB1, LEF1,
LOX, LRRN3, LTF, LUM, LXN, LYPLA1, MAB21L1, MAF, MBNL1, MCM2, MDK, MFAP4, MGP, MID1, MORF4L1, MS4A3, MSMO1, MSX1, MT3, MYB, MYH10, MYO1B, NAMPT, NEK2, NFKB2,
NOL3, NPIPB3, NPY, NRIP1, NRN1, NUDT11, OAT, OPHN1, PANK3, PAX6, PCOLCE2, PDE4B, PEG10, PENK, PERP, PHKA1, PKIA, PLIN2, PLPP3, PLPPR4, PODNL1, PPOX, PPP2R5E, PRKAR1A, PRKAR2B,
PRODH, PTGIS, PTTG1, PTX3, RAB7A, RACGAP1, RAP2A, REEP1, RELN, RET, RGCC, RGS17, RRAD, RRAGC, RRAGD, S100A13, S100A8, S100A9, SCD5, SCG2, SDCBP, SEMA6A, SGCE, SGK1, SLC26A2,
SLC2A3, SLC6A15, SLIT2, SOD2, SOX11, SPINK1, SPINK5, SPTSSA, SRPX, STC2, STEAP1, STMN2, STOM, SV2B, SV2C, TAGLN3, TAL1, TBPL1, TENM3, TF, TFAM, TFPI2, TGFBR2, TIMP3, TMEM158,
TMEM164, TMEM260, TOP2A, TPTE, TRMT5, TTC39A, TUBA1A, TWIST1, TYRP1, UBE2A, VLDLR, VPS26A, VTCN1, VTN, WEE1, XYLT1, ZBTB38, ZNF160, ZNF652, ZNF721, ZNF93

Down-regulated or lower (247):
ACAA1 ACP5 ACTA1 ADA2 ADAM19 ADAM28 ADGRG6 AGR2 AGRN AIM2 AKR1C3 ALCAM AMIGO2 AOC1 AOPEP APOL1 ARAP2 ARHGEF3 ATP6AP1 AXL BCAM BIK BIN1 BMP6 BST2
CACNB3 CAPG CARMIL1 CCL18 CCL5 CD9 CDC42BPB CDKN1C CISH CLIC4 CLIP2 CLU COL4A5 COL5A2 CPA3 CPS1 CREB3L2 CSGALNACT1 CSNK1E CSRP1 CST3 CTSH CTSW CTSZ CXCL13
CXCL5 DAPK1 DCUN1D4 DEPTOR DHRS2 DHRS9 DLGAP4 DNAJB2 DNAJC12 DSTN EEF1D EIF1AY EIF5A EIF5B EMX2 ENO3 ERBB2 ESR1 FBN2 FBP1 FBXO21 FCER1G FEZ2 FKBP1B FLNA
FNDC3B FOXL2 FSCN1 FUCA1 GALNT2 GATA6 GLIPR1 GMDS GPRC5A GPX1 GPX2 GRIA2 GZMK HCFC1R1 HERC6 HHEX HIVEP2 HMG20B HOXB6 HOXC6 HS3ST1 ID1 IFI35 IFI44 IFI44L
IFI6 IFIT1 IFITM1 IFITM3 IGFBP2 IL15 IL18 IL32 INPP4A ISG15 ISG20 ITGA3 ITGAE ITM2C ITPRID2 KCNJ15 KRT17 KRT18 KRT7 LAMC2 LAMP1 LASP1 LGALS1 LGALS3BP LITAF
LPAR6 LRRC17 LSM2 LSM5 LTBP3 LY86 MAP4K4 MAST4 MATN2 MBOAT7 MCAM MEX3D MMP7 MPDZ MS4A1 MSN MT1E MT1G MT1H MT1HL1 MT1X MT2A MTMR11 MX2 MYCL
MYRF MZB1 NAT1 NKG7 NPC2 NR2F1 OLFML2A OSBPL10 OSBPL3 PACSIN3 PALLD PAN2 PBXIP1 PCGF2 PDE8A PDGFC PEG3 PFKP PFN1 PIK3CD PIP4K2B PLAAT3 PLAC8 PLAUR PLD3
PRKACB QPCT QSOX1 RAB20 RAB32 RCBTB2 RFC2 RGS10 RHOB RIN2 RNF167 RPL36 RPS6KA2 RRBP1 RRS1 S100A2 S100P SCNN1A SEMA3B SEMA4A SF3A2 SIK1 SLC23A2 SLC39A4 SLC44A4
SLCO1B3 SMAD7 SNRNP70 SOCS1 SORL1 SOSTDC1 SOWAHC SPON1 SPTBN1 SRC SST STAT4 SULT1A1 SVIL TACSTD2 TBCB TBX3 TCIM TGFA TGFBI TIMM13 TLE4 TLE5 TM4SF1 TMEM131
TNFAIP2 TNFSF13 TNIP1 TNNC1 TNNC2 TNNT1 TNS3 TOX3 TPD52 TPM2 TPM4 TRIM22 TSPAN1 TUBA4A TXNDC9 UCP2 WLS WNT5A WT1 ZFYVE16 ZNF185 ZNF532

Set: SA-1456443
